CPC005 PC3 6H-helveticoside-10.0
Homo sapiens, Enrichr library LINCS L1000 Chem Pert

Set type: genes differentially expressed after treatment with a drug or compound
Resource: https://clue.io/

Up-regulated or higher (73):
KIF22 RIMS2 ATP11A AURKA FOXF1 APOE CERS4 DPM2 EMC7 NABP1 AGK SGF29 IKBKE CORO1A ATP1A1 ARID5B NSUN6 C1QB CARMIL1 KRT5 VAV3 NOTCH1 GTF2H2B CDHR1 PLGRKT
PTMA HNRNPH3 ACSF2 COL1A1 ATXN10 SYK IL16 AQP1 RRAGA GTSE1 PROM1 BCR MIR9-1HG BCL6 ABHD2 ASAP2 ATP5F1D TBXA2R MCM3 UBE2C RFX1 ATF1 AMDHD2 GGA2 TAFAZZIN
ACAP1 AP2S1 FZD3 OR2B2 NOS3 LAP3 BAHCC1 DCAF11 PHKB KIRREL1 RNASEH2A DPT P4HTM AK2 DSG2 DKK3 RAP1GAP CLDN7 CENPS DBH LILRA6 UBQLN2 ATP2B1

Down-regulated or lower (47):
- ALMS1 (ALMS1 centrosome and basal body associated protein)
- ANAPC5 (anaphase promoting complex subunit 5)
- APRT (adenine phosphoribosyltransferase)
- ARID4B (AT-rich interaction domain 4B)
- B3GALT1 (beta-1,3-galactosyltransferase 1)
- BLOC1S1 (biogenesis of lysosomal organelles complex 1 subunit 1)
- CACNB2 (calcium voltage-gated channel auxiliary subunit beta 2)
- CAPNS1 (calpain small subunit 1)
- CAT (catalase)
- CREB1 (cAMP responsive element binding protein 1)
- CSPG4 (chondroitin sulfate proteoglycan 4)
- DENND3 (DENN domain containing 3)
- DICER1 (dicer 1, ribonuclease III)
- DLK2 (delta like non-canonical Notch ligand 2)
- DNAH3 (dynein axonemal heavy chain 3)
- FGA (fibrinogen alpha chain)
- FOXN1 (forkhead box N1)
- FZD9 (frizzled class receptor 9)
- GALNT10 (polypeptide N-acetylgalactosaminyltransferase 10)
- GFPT1 (glutamine--fructose-6-phosphate transaminase 1)
- GNA12 (G protein subunit alpha 12)
- GNRHR (gonadotropin releasing hormone receptor)
- H2BC8 (H2B clustered histone 8)
- HESX1 (HESX homeobox 1)
- HS3ST1 (heparan sulfate-glucosamine 3-sulfotransferase 1)
- HSPH1 (heat shock protein family H (Hsp110) member 1)
- HUS1 (HUS1 checkpoint clamp component)
- IL6 (interleukin 6)
- ITGA8 (integrin subunit alpha 8)
- LPGAT1 (lysophosphatidylglycerol acyltransferase 1)
- LYRM1 (LYR motif containing 1)
- MAPKAPK2 (MAPK activated protein kinase 2)
- MELK (maternal embryonic leucine zipper kinase)
- MYO1F (myosin IF)
- NUP133 (nucleoporin 133)
- OXSM (3-oxoacyl-ACP synthase, mitochondrial)
- PCM1 (pericentriolar material 1)
- PHGDH (phosphoglycerate dehydrogenase)
- PPOX (protoporphyrinogen oxidase)
- SESN1 (sestrin 1)
- SOX11 (SRY-box transcription factor 11)
- TERF2IP (TERF2 interacting protein)
- TMCO1 (transmembrane and coiled-coil domains 1)
- VIPAS39 (VPS33B interacting protein, apical-basolateral polarity regulator, spe-39 homolog)
- ZNF586 (zinc finger protein 586)
- ZNF821 (zinc finger protein 821)
- ZNF83 (zinc finger protein 83)
